Lurasidone
Homo sapiens, Enrichr library LINCS L1000 Chem Pert Consensus Sigs

Set type: genes differentially expressed after treatment with a drug or compound
Resource: https://maayanlab.cloud/sigcom-lincs/#/Download

Up-regulated or higher (247):
IL13RA2, MRPL20, SRSF5, CLPX, CPVL, DUSP12, PCDH9, MRPS28, DUOX2, GOLGA8H, DNA2, DEPDC1, DLGAP5, NFIB, TMPRSS3, LEPROTL1, NECTIN3, SPARCL1, MRPS2, TMEM126B, DESI2, ANGPTL2, TENT4A, RAD51AP1, POLE2,
DCLK1, GSPT2, RIOX2, ARHGDIB, LRRC17, ARHGAP29, TWIST1, HMGA2, TYROBP, PLK1, CDKN3, MTUS1, KLK6, GIMAP6, CXCL2, KIF20A, ADGRL2, HOXC6, EPYC, EXOSC8, NARS2, CASP10, TIMM9, CDSN, ADAMTS3,
DOCK10, GPX7, CXCL14, INSR, RBM34, RNH1, PLXND1, SOX11, POLR2I, FRZB, ITIH5, IFI44, SPP1, DNAJA3, GMFB, LMO3, EPHA3, MRPS16, CLEC5A, TBC1D31, PTX3, ECM2, CDKN2C, TRIP13, BMPR1A,
POLR3G, CA4, ANGPT2, PBK, RTN2, CRABP1, TGFBI, FOXM1, PMP22, BEX3, ADAMTS5, ISLR, CCT5, CLTA, STUB1, BHLHE41, HELLS, PDGFD, NEK3, CRK, SPC25, PWP1, CNOT7, BCHE, RET,
CD1E, SLC38A1, FCGR2A, SUB1, NUCKS1, CELF2, AGAP1, CD93, WASHC5, MALL, DLC1, CD320, TMEM255A, FCGBP, CHEK1, RNASE1, ENPP1, APBB2, HAS2, LGALS3BP, ENPEP, HMGN3, FMOD, COL5A2, STAB1,
SLIRP, FUT1, CADM1, PPP1R13B, PTGDS, NVL, KLK10, CRIP1, SLC25A32, NSG1, DPYD, SMYD3, COL10A1, AMDHD2, HK2, CALML5, RGS5, CEP170, FBXO5, ELOVL4, DPYSL3, ZNF22, CEP55, CHI3L1, DOK5,
PLAU, EVI2A, NOAZFP, HEATR1, FLG, SFTPB, TACC3, KIF11, MMP2, CDK1, MFAP5, NRIP1, COL11A1, ZEB1, SHCBP1, SLC2A5, COMP, PLAAT3, KLK5, DPP4, RCAN2, VLDLR, KCNJ2, PGF, SLC4A4,
NKX2-1, DSC1, PDGFRL, MAGOHB, UBE4A, JAM3, OLFML2A, FUT8, DAPK1, VPS72, CCL8, ARID4B, TIPIN, IFT57, ANOS1, RUFY3, FBXL12, CNPY3, NOTCH3, LSM5, CDC20, KIF23, SCUBE2, UPP1, ASPM,
GAB2, KCTD9, FABP5, PDE10A, SASH1, WT1, PLCE1, RNF144A, CXCL5, TSPAN4, CD14, CXCL8, INHBB, PON3, KIF15, NLGN4X, SCG2, IFIT1, MTRR, BCAT1, NEFM, SCG5, HPSE, NID2, RAPGEF5,
TOP2A, NRN1, NOVA1, ENOPH1, ZIC1, CXCL1, PPARG, LAMA4, SMC4, CXCL3, EDNRA, PLXDC1, TSHR, NDC80, PNMA8A, WASL, NETO2, DSG1, FASTKD3, CLIC5, FHIT, MXRA8

Down-regulated or lower (248):
ACACA, ACAT2, ACSL3, ACTA2, ACTC1, ACTG2, AHSP, AKR1C1, AKR1C2, ALAS2, ALDH8A1, ALDOB, ALDOC, ANXA5, AOC1, APOBEC3G, AREG, ARID5B, ATP2B4, BAG3, BAMBI, BHMT, BMP4, C3, C7,
CAMK2N1, CAPG, CARMIL1, CAVIN2, CCL19, CCL5, CCNG2, CD46, CD52, CD59, CD74, CD9, CDH1, CDKN1A, CDKN1C, CES1, CETN2, CITED2, CLDN10, CLU, CNN1, COG7, COMT, CPA3, CRYBG1,
CRYL1, CSRP1, CST3, CSTA, CYB5A, CYFIP2, CYP51A1, DACH1, DAXX, DDIT4, DEFB1, DES, DHCR24, DHCR7, DKK1, DMTN, DNAJC6, DSP, DUSP1, EBP, ECM1, EIF5A, ELL2, ELOVL6, EPCAM,
EPHA1, FADS1, FADS2, FAXDC2, FCMR, FDFT1, FDPS, FERMT1, FGFR3, FILIP1L, FLNA, FOXC1, FXYD3, G6PD, GABARAPL1, GBA3, GDF15, GLUL, GPX3, GYPC, HBD, HDAC1, HLA-A, HLA-B, HMGCR,
HMGCS2, HSPB8, HTATIP2, ID4, IDH2, IDI1, IFITM1, IL17RB, IL2RB, IL2RG, INSIG1, IRF5, IRF6, IRS2, ISG20, ITGA6, JAK2, JUNB, JUP, KCNN4, KIF2C, KLRK1, KRT13, KRT14, KRT15,
KRT16, KRT17, KRT18, KRT19, KRT5, KRT6A, KRT6B, KYNU, LASP1, LDLR, LMOD1, LTA4H, LTBP1, MAOA, MAP3K5, MED24, MEF2C, MEIS1, MKNK2, MMP12, MS4A1, MSMO1, MYCL, MYH11, MYO6,
NDRG1, NDRG2, NHERF1, NKX3-1, NSDHL, NUSAP1, OAT, PCYOX1L, PDE8B, PDLIM1, PDZK1, PERP, PHLDA2, PIR, PITPNC1, PLAT, PLCB1, PLPP3, PNRC1, PPP1R3C, PRDX2, PRKAR2B, QPRT, R3HDM4, RAMP1,
RASGRP1, RBBP7, RGS2, RHOB, RHOC, RNF167, RRAS, S100A2, S100A7, S100A9, SAT1, SCD, SEL1L3, SERPINA3, SERPINB5, SERPINE1, SERPINE2, SFN, SIAH2, SIK1, SLC15A2, SLC1A1, SLC27A2, SLC4A1, SLC6A6,
SLC9D1, SNCA, SORBS1, SORBS2, SORD, SPRR1B, SPRR3, SQLE, SRC, STK26, STOM, TACSTD2, TBC1D8, TBX3, TCIM, TFPI, TGFA, TGM2, TKFC, TM7SF2, TMOD1, TMT1A, TNC, TNFRSF11B, TNFSF10,
TNIP1, TOX3, TPD52L1, TRIB2, TRIM29, TRIM38, TSC22D3, TSPAN1, TSPYL2, TST, TUBA4A, TUBB2A, TUBB6, TXNIP, UGT2B28, VCL, VNN1, WFDC1, WIF1, WLS, YPEL5, ZMYND8, ZNF185
